Organism: Homo sapiens
Source: Enrichr library Proteomics Drug Atlas 2023
Set type: proteins whose abundance changes after treatment with a compound
Resource: https://www.nature.com/articles/s41587-022-01539-0

Up-regulated or higher (142):
ATXN3, RNF13, PITPNC1, OPTN, ANGEL2, H1-3, H1-0, PLIN2, KANK3, MT1E, ADIRF, FDXR, LAMB2, WHR1, HERC5, CDKN1B, MT1F, CCDC158, COL14A1, GNAI1, DDX59, KLHL36, FBXL20, GDA, TP53,
MAFF, FAS, CES2, ADGRG6, FKBP7, RAD23A, HOXB8, SH3BP5L, SYTL1, PNPLA2, CCND1, USP27X, DHRS2, ZBTB3, SEMA3B, SENP8, SDHAF4, ABCC3, GPRC5A, PPOX, LZTFL1, SERPINE1, CHMP5, GDF15, CPA4,
TYMP, F5, CMC4, TM7SF2, NLRX1, HSD17B8, LRP10, NR4A1, TINAGL1, MT2A, RHOB, JUNB, FOSL2, FOSL1, RBL2, ALDH6A1, FBXL4, DDB2, CHMP3, SLC44A2, TMEM59, TRIM2, NDFIP1, RNF167, LTBP3,
ACVR1B, ITFG2, PRMT2, PBXIP1, RASAL1, TNFRSF6B, CDKN1A, CCN1, ONECUT2, IRS2, WDTC1, LAPTM4A, KIAA1191, FBXL8, H1-2, ELK3, ANGPTL4, PIP4P1, ZER1, RINL, ELMO3, WNT16, CRBN, JRKL, PDCD4,
CCDC71L, IGF1R, BAG1, TCEAL4, SUN2, AHNAK2, KDM5B, XPC, RXRB, BHLHA15, PSAP, BMP4, CYP24A1, ZNF282, GAS6, ZBTB33, MT1X, SEMA3C, TMC4, HLA-F, TCF7L2, FHL2, CPVL, TCEA2, TP53I3,
CTSB, PCMTD2, RPL23, COQ8A, APOB, AMZ2, SAP30L, ITM2C, SLC17A5, DKK1, JRK, LENG9, CD55, DUSP4, CHMP1B, ZFP36L1, HOMEZ

Down-regulated or lower (147):
APEX2, RUFY3, SNTA1, SLC25A28, TTC9, KIF20B, PLK4, GPT2, MCM9, ABCF2, ATF7, WNK2, CADPS2, CDC6, CCDC14, CYTH1, SLC1A3, MAP1LC3B2, TTF2, CHAF1B, SESN2, SORT1, CCNA1, EXO1, ZNF57,
UCK2, NCKAP5L, PLEKHG1, RAD54B, KNL1, TPGS1, RALGAPA2, AAMP, EXTL2, CCDC138, CDC20, PCLAF, FKBP4, BUB1B, PRELID1, PRKACA, VWA1, MELK, GABARAPL1, SLC3A2, RMND5B, ZNF16, RAD51AP1, TGFB1, IPPK,
SAXO6, SRRD, METTL2A, NIBAN1, EXT2, CALCOCO2, IFRD1, WDR76, MPHOSPH9, SASS6, CCNA2, CENPE, MCM10, BLM, B4GALT5, DHCR24, NOS1AP, TANC2, ATAD2, UBE2D3, SLC1A4, GABARAPL2, RCAN1, SHCBP1, FBXL16,
MICA, HNRNPA1, MKLN1, DLG3, SH2D4A, GMNN, BRD10, DNA2, MTMR4, SLC39A14, TRIB3, YIF1B, SEMA4B, DNMT1, AMD1, CDC7, RASSF5, E2F7, UHMK1, TOP2A, POLR1D, LIN7A, TUBE1, KCTD2, CSPP1,
JDP2, TMEM106C, DIAPH3, SLC1A5, TRDMT1, ATAD2B, HSF2, EMC7, DNAJB5, CHRNA5, RRM2, GRB10, NABP1, CDKN3, HMGCS1, NAV2, KIAA0513, TMEM222, SLC7A11, MARCHF7, ZCCHC2, ZNF277, PSAT1, AMMECR1, DENND4A,
HMGCR, RAB43, CHKA, RAD51, PROCR, CCPG1, TACC1, AAGAB, MRFAP1, CILP2, MYBL2, SARAF, CADPS, CLSPN, SRCIN1, RAD54L, ASNS, TK1, TYMS, CPNE8, CIT, MRPS18C

Set: AZ20
